Organism: Homo sapiens
Source: Enrichr library LINCS L1000 Chem Pert
Set type: genes differentially expressed after treatment with a drug or compound
Resource: https://clue.io/

Up-regulated or higher (167):
ART1, CDKN2A, GFAP, WSB1, KCNK10, ATP6V0A1, BMAL1, IMPG1, TTC23, CALY, NPAS2, BNC2, NEU2, CCR9, CAPRIN1, ALG8, GBE1, GNAT1, PCDH1, FMO5, FOXG1, GHR, SLC29A1, FRS2, CLN8,
AQP1, ADA, CLCNKB, HLA-DRA, AGFG2, CFH, COPS6, GAR1, MMP1, DTL, PTPRC, NR3C1, CD33, ANK1, ARHGEF3, DDX31, ACAA2, SYNGR3, KDR, APOE, NFIB, GBX2, BMP3, ATAD2, CYLD,
BNIP3, WASHC4, LMO4, DUSP22, ADAM20, COPS7B, ISYNA1, NVL, BRD3OS, KNOP1, EP300, CASP10, ADAR, IDS, ZSCAN2, SMC1A, CALCRL, ABCA5, DPT, CCDC15, CSN3, XK, CD93, GNAI2, ARHGEF17,
KCNJ3, NRP2, WASHC3, ADH5, CT62, CD209, MISP, MTCL1, KLHL26, FSHB, CORO1A, CCL5, ATXN2L, DPY19L2P2, ELP4, MLLT11, FAM135A, CASKIN2, CDC20, FBXO24, APIP, PPP1R12B, ADD3, DST, CD81,
CHD4, CCNA2, DNMT3L, ADARB1, BTG3, PROS1, NALF2, ASMT, LSM14A, ASCL3, CARD10, AKR1C3, CACNB2, AGPAT2, CARMIL1, PLS1, EDEM3, CACYBP, APMAP, PTK2B, USP14, CRH, ANKRD12, ANK2, PPIG,
CCDC144A, GAPDH, APEH, KCNK5, CAPN1, ATP6V0E1, TMEM230, HCG4B, DPM2, CLN3, GPR65, CADM4, CACNA1F, DRD1, C2, HMGXB4, AMOT, C12orf43, CLASP2, SDHAF3, CLCN4, NRF1, ADCYAP1, ABCA6, ARHGAP19,
DKK3, RNF39, SNX6, EIF3A, COPS8, COPZ2, ASCL1, GTPBP8, AGPAT1, ARHGAP22, CACNA1D, EDNRA, PACSIN3, POLD4, IKBKB, FOXC2, ZSCAN18

Down-regulated or lower (117):
BRCA2, BCL6, GNPDA1, DCAKD, TUBB6, SACK1E, CACNG2, GK, EHBP1, TSPAN3, APOC4, CHRNA4, APAF1, ANKRD2, GUCY1A2, ALAD, APC2, CD55, PLEKHH3, FUBP1, LARP4, PPP1R13B, DUSP4, ANKHD1, GNB3,
ATP6V0A1, DEGS1, GMDS, STAT5B, EED, CDHR5, CCDC85B, CNOT4, JMJD6, MYL9, CHD9, RLBP1, DUSP3, ACTR5, AP1M2, ELF5, GRK4, ARMC8, GOLGA7, ADAM5, COL5A1, AMD1, TRAM2, DDOST, ACTR3,
LAGE3, ASH1L, GLOD4, TIMM17B, FUT2, COA1, ADCY1, CYP2C9, C7, SATB1, RAB27A, ACTB, C8orf44, MRM2, NCKAP1, ASGR2, EIF4G1, ARMC9, ATAD3A, ATP6V1D, GUCA2B, DCAF8, BECN1, ANKLE2, ARSB,
ALOX12B, GABRP, CIAPIN1, PSME2, TGFBR2, KCNJ12, ME2, ASGR1, MYO1F, CIRSR, COX5B, ARL1, ATF6, CADM4, ANXA3, GFI1B, APOBEC3A, DNASE1L1, ANKRD12, ALOX12, EMX2, AMH, FXYD3, GABRG2, AGPAT5,
ADGRE3, HNRNPC, ADGRA2, DBN1, FOLH1, COL4A6, CD86, BRF2, AARS1, HILPDA, GRID2, ELMO1, ZC2HC1C, CES3, RADX, FBXO28, DIPK2B

Gene list: CPC012 MCF7 24H-BRD-K39687892-10.0
